CPC006 HT29 24H-azd8055-10.0
Homo sapiens, Enrichr library LINCS L1000 Chem Pert

Set type: genes differentially expressed after treatment with a drug or compound
Resource: https://clue.io/

Up-regulated or higher (114):
ABI2, ABR, ACTG1, ADCYAP1, ADM, AFF1, ALDH1L1, ALDH4A1, ALDH9A1, ALG12, ANGPT2, ANKMY1, APMAP, APOE, ATF2, AVIL, BMAL1, BRD3OS, CACNA1G, CACNB2, CALD1, CAPN10, CASP6, CAV2, CAV3,
CCDC144A, CCKBR, CCNA2, CD47, CDC14A, CDC5L, CEBPD, CEP43, CEP76, CHD5, CHRNG, CLEC1B, COMMD4, COQ8A, CRELD2, CRY2, CRYZ, DCAF11, DOCK6, DTX2, DUSP22, EBP, ETV2, EXD3, FBXO11,
FDFT1, FERMT2, FUBP1, FZD9, GATA1, GFI1, GJD2, GNAI2, GNB1L, GRM1, H2BC8, HERC5, HSPA1L, IDUA, IFNW1, IKZF4, IRS4, ITGB6, ITGBL1, ITPR1, KAT2B, KBTBD11, KCTD7, KDR, LOC100134713,
MARS1, MISP, MLEC, MRPL12, MRPL24, MYO10, NAV2, NPAS2, NPHP4, NRG1, NRIP3, OGFRL1, PEX5L, PPIA, PPP1CA, PRAMEF11, PRAMEF12, PRNP, PROS1, PRRC2C, PRRG2, RAC2, RAP1GAP, REEP5, RTN3,
SMARCA4, SMC1A, STK10, SUB1, TAF6, TAX1BP1, TCTA, TM9SF1, TSKU, XK, ZSCAN5A, ZSWIM1, ZWILCH, ZWINT

Down-regulated or lower (216):
AAK1, ACOT13, ACTB, ACTR5, ADAM3A, ADAM5, ADCY1, AJAP1, AKAP8L, ALAD, ALOX12, ALOX12B, ALOX5, AMD1, AMH, ANKHD1, ANKLE2, ANKRD36BP2, ANXA3, ANXA5, AP4S1, APAF1, APBA1, APP, ARFIP1,
ARHGAP26, ARHGDIB, ARHGEF10, ARHGEF40, ARIH2, ARL1, ARMC8, ARSB, ARSL, ASB1, ASB4, ASF1A, ASNS, ASS1, ATP2B2, ATP5MJ, ATP6V0A1, ATP6V1D, ATP8B4, ATRN, AURKA, B3GAT3, BACH1, BAD, BCL6,
BCR, BDH1, BMP1, BOP1, BTC, BTD, CACNA2D1, CALML4, CCL22, CCPG1, CD47, CD84, CD86, CDC123, CDC14A, CDC16, CDH18, CDK10, CDKL5, CEACAM21, CENPA, CES3, CETP, CHI3L1, CHKA,
CHRNA4, CIAO3, CIC, CILP, CLDN9, CNIH1, COA1, COL4A6, COL5A1, COPS8, CPNE1, CR2, CRYAB, CTNND1, CYP2C9, CYP2D6, CYP51A1, DAXX, DBN1, DCAKD, DDOST, DEGS1, DEPDC5, DLX4, DNAAF1,
DNAJC9, DOT1L, DPP4, DR1, DUSP3, DZIP3, ECEL1, EED, EGFR, EHBP1, EIF4EBP1, EIF4G1, ELF5, ELMO1, ENOPH1, EPHA4, ERI2, ESS2, ETS2, EXT2, FADS3, FAM215A, FERMT2, FGF18, FGFR2,
FIRRM, FKBP15, FLJ11292, FN3KRP, FOLH1, FRAT1, FRAT2, FUBP1, FXYD3, GABPB1, GABRA5, GABRG2, GARS1, GAS7, GCNT3, GDF10, GDF2, GFI1B, GFRA2, GGTLC2, GIP, GK, GMIP, GMPR2, GNAO1,
GNAS, GNB3, GNPDA1, GOLGB1, GPATCH3, GPLD1, GPR25, GPX7, GRID2, GRK3, GRN, GTF2A1, GTPBP4, GUCA2B, GUCY1A2, H2AC8, H2AZ1, H2AZ2, H2BC5, H2BC9, HAMP, HFE, HMGCS1, HNRNPC, HROB,
HYOU1, IFNA2, IL1B, ITGB5, JMJD6, KHDC4, KIF14, LSR, MYL9, NCK2, NENF, NGRN, NIBAN1, NPC1, OXCT1, PIP4K2B, PPP1R13B, PRKACA, PRKACB, PRKCD, PRUNE1, PSME2, PTPRC, RALA, RLBP1,
RPN1, RRP8, SACK1E, SMC4, SNCA, SPATA31F2P, STAT5B, TENT5A, TFDP1, TGFBR2, TIMM17B, TOR1A, TRAM2, TXNL4B, WASF3, ZC2HC1C
